24hr imipramine
Rattus norvegicus, Enrichr library TG GATES 2020

Set type: genes differentially expressed in rat or human cells and tissues after a compound
Resource: https://toxico.nibiohn.go.jp/english/

Genes (288):
Abcc3 Acaca Acadsb Acly Acmsd Acy3 Adamts9 Afg1l Akap8l Akr1c1 Akr1c12 Akr1c3 Akr7a3 Aldh1a1 Aldh5a1 Anxa2 Apbb3 Apobec1 Apol7a Arhgap11a Arl6 Arl6ip1 Asf1b Aspa Aspm
Atad2 Aurka Aurkb Azin1 B4galt5 Bcl6b Birc5 Blvra Btg2 Bub1 Bub1b C18h18orf54 C2h4orf46 Ca3 Cabcoco1 Ccdc66 Ccna2 Ccnb1 Ccnb2 Ccne2 Ccnl2 Cct8 Cdc20 Cdca2 Cdca3
Cdca5l1 Cdca8 Cdkn2c Cdkn3 Cenpf Cenpk Cenpn Cenpq Cenpw Chek1 Cibar1 Cks2 Cmss1 Cmtm6 Col5a2 Coq10b Cpt1b Crebzf Crem Csrp1 Cstpp1 Cux2 Cxcl13 Cyp26b1 Cyp7a1
Dctpp1 Ddhd2 Ddx39a Ddx39b Decr1 Depdc1 Dhx58 Dlgap5 Dscc1 Dusp1 Dut Ech1 Ect2 Lbp Eif4b Elovl6 Ephx1 Ermard Erp29 Esco2 Espl1 Etv6 Ezh2 Fabp5 Fan1
Fasn Fggy Fntb Foxm1 Frzb Gadd45g Gale Gbp7 Gca Gclc Gins4 Giot1 GM4961 GM9833 Gmnn Gna14 Gpcpd1 Gpr108 Gria3 Gstt3 H2-q7-ps1 H2ax Hamp Hat1 Hmgn2
Hmmr Hnrnpa1 Hnrnpa2b1 Hnrnpa3 Hnrnpdl Hnrnph1 Hnrnpm Hpf1 Hsph1 Hyls1 Id2 Igfbp2 Ilf3 INF2Q Ipo11 Iqgap3 Isg15 Itgb3bp Kif11 Kif18b Kif20a Kif20b Kif22 Kif23 Kifc1
Knstrn Krt10 Cdk1 Lmnb1 LOC100912093 LOC102550246 LOC102553917 LOC102555400 Lrp3 Lrrc40 Lsm8 Lyz2 Mad2l1 Map4k4 Mcm6 Mdp1 Melk Mki67 Mlxipl Mnd1 Mtmr7 Mybl1 Myh10 Nadsyn1 Ncapd2
Ncaph Ndc1 Ndufaf7 Nectin2 Npas2 Nrep Nuf2 Nup205 Nupr1 Nusap1 Nutf2 Pabpn1 Pbk Pck2 Pclaf Pcna Pex19 Pfkfb1 Pggt1b Pklr Pla2g12a Plce1 Plekhh1 Plgrkt Plk1
Plk4 Plxnb1 Pnisr Ppih Ppp2r3c Prc1 Prim1 Psmb9 Pspc1 Pttg1 Pygl Rab30 Racgap1 Rad51b Rbl1 Rbm39 Rbm5 Rcan1 Rfc4 Rgs16 Rpa1 Rpp38 Rrm1 RT1-CE16 RT1-CE5
S100a6 Sack1d Sass6 Saxo6 Scd Sdsl Sh3yl1 Shcbp1 Sirt5 Ska1 Slc25a15 Slc2a5 Slc6a6 Slc6a9 Slco1a4 Slfn3 Slit3 Sltm Smad7 Smc2 Smc4 Snrpa1 Spag5 Spc24 Spc25
Srsf1 Srsf2 St6galnac4 Stac3 Sub1 Tacc3 Tars2 Tcf19 Thnsl2 Thrb Thrsp Tk1 Tkfc Tmed3 Tmem144 Tnfrsf9 Tnfsf13 Top2a Tprn Trak2 Trim59 Tspan6 Tspyl4 Tstd3 Ttc13
Ttk Tubb4b Tubb5 Tubb6 Tyms Uba7 Ube2c Ube2t Ugt2b1 Usp1 Vangl1 Vnn1 Zfp212
